BRD-A58767537_afatinib_MCF10A_24_h_0.04_um
Homo sapiens, Harmonizome dataset LINCS L1000 CMAP Signatures of Differentially Expressed Genes for Small Molecules

Set type: small molecule perturbation
Association: gene-small molecule associations by differential expression of gene following small molecule perturbation
Measurement: gene expression by L1000 assay

Increased expression (137):
1060P11.3, ACKR3, ADIRF, AHNAK, AHNAK2, AKR1C1, AKR1C2, ALDH5A1, ANGPTL2, ANXA4, ATP2B1, ATP2B4, ATP9A, BCL6, BLVRB, BNIP3L, BTG1, C1R, C1S, C3, CAPN1, CBLB, CCNG2, CD14, CD47,
CFB, CFD, CLU, CP, CRABP2, CRYAB, DARS1, DCN, DEPP1, DRAM1, DSP, EHD3, EPHX1, F13A1, FAXDC2, FBLN1, FEZ1, FHL1, FOSL2, GAA, GLUL, GM2A, GPM6A, GPM6B, GPNMB,
GPRC5B, GRN, GSN, H2AC25, H2AC6, H2BC5, HCAR3, HLA-DQA1, ID2, IFI27, IFIH1, IFITM1, IL1R1, ISG15, ITGA4, ITGAV, ITGB4, JAM2, JUP, KLHL24, KRT4, LCN2, LEPR, LGALS3, LMO2,
LTBP1, LYZ, MAN1A1, MEIS1, MME, MUC1, MXI1, MXRA5, NCOA3, NDRG1, NPIPB3, NR3C1, NRCAM, ORAI3, PAM, PDGFD, PDGFRA, PLCB1, PLPPR4, PNRC1, PPL, PRAME, PRKAR2B, PTGS1, PTN,
RARRES1, RASGRP1, RASSF2, RIOK3, RNASET2, RPL31, S100A4, SAT1, SEL1L3, SERPINA3, SERPINF1, SH3YL1, SLC16A7, SOD2, SOX4, SPINT1, STC1, SULF1, SULT1A1, SYBU, TENT5A, TFAP2A, TM7SF2, TMOD1, TRIM22,
TRIM29, TSC22D3, UST, VPS13B, VTCN1, WDR45, WIPI1, XIST, YPEL5, ZFP36L2, ZIC1, ZNF423

Decreased expression (177):
NCAPG2, CCN1, HJURP, KIF18B, BUB1, PLK4, RRM2, BRCA1, POLE2, CXCL1, CDKN3, HMMR, LBR, CENPN, DDX3Y, TNC, RFC3, KIF20A, ABL1, GINS2, NOP56, TXN, CKS2, PHLDA1, PGAM1,
SRSF3, SET, NCAPH, KIF23, PTTG1, IER3, TIPIN, CKS1B, CDC20, CENPA, COTL1, ANXA3, DUSP4, MCM2, DLGAP5, FANCG, TCN1, SPP1, NDC80, S100A2, FOSL1, NEK2, TYMS, RPS4Y1, MCM7,
LIG1, ENO1, HMGB2, CDCA8, TTK, ZWINT, ETV1, DDAH1, SHCBP1, ESPL1, VIM, CDC45, TRIP13, ANP32B, VRK1, EIF4EBP1, CCNA2, NETO2, U2AF1, TSPAN4, PHGDH, DNAJC9, PLK1, PRC1, NCAPG,
AURKA, SNRPB, MCM4, SRM, UAP1, PHLDA2, FN1, NRG1, GINS1, ODC1, SPAG5, H4C3, DBF4, MMP9, UBE2S, EZH2, CENPU, UPP1, MKI67, PCNA, USP1, SPC25, CCND2, DTL, SLC20A1,
RFC4, PIMREG, PARP2, RACGAP1, AXL, MCM6, PRSS3, CSE1L, SMC4, ITGB5, CCNB2, AURKB, NPY, TMPO, KIF4A, PNP, CDCA3, MYBL2, DEPDC1, TSPAN8, TMEM97, DUSP6, FANCI, CCNF, FEN1,
ANP32E, KRT7, FOXM1, PRIM1, MCM5, PBK, KIF14, BIRC5, RAD51AP1, MAD2L1, RANBP1, CDK1, MELK, TPX2, UBE2C, CDC25A, APOBEC3B, GAL, CDC6, FABP5, RAC2, TDP1, KIF15, EXO1, ASPM,
KIF11, SIVA1, MCM10, SERPINE2, MCM3, PSAT1, INHBA, EXOSC9, RRM1, CENPM, CDKN2A, TUBB4B, TACC3, CENPF, PCLAF, CEP55, DONSON, MALL, SUV39H1, STMN1, DLC1, CCN2, GTSE1, TOP2A, GLIPR1,
CRISP3, ASF1B
